CPC014 PC3 24H-t5323840-10.0
Homo sapiens, Enrichr library LINCS L1000 Chem Pert

Set type: genes differentially expressed after treatment with a drug or compound
Resource: https://clue.io/

Up-regulated or higher (38):
ADCY9 ALPG ANKRA2 APOE ATXN10 BRD3OS COX7B CUL9 DCAF11 DNMT1 DTNA DUSP6 DYRK1B EIF3A FBXO9 HUNK HUS1 IL17RC INTS9 ITGA2B ITGB1BP2 KAT8 KDM4A LAMB4 LEPR
LMO4 LOX LSM14A MAPKBP1 MARS1 MLN NPAS2 PRNP PTGES RTN3 SULT1E1 TBC1D1 VPS26C

Down-regulated or lower (8):
- ADGRB3 (adhesion G protein-coupled receptor B3)
- ANK2 (ankyrin 2)
- ASGR2 (asialoglycoprotein receptor 2)
- CPNE6 (copine 6)
- CSH1 (chorionic somatomammotropin hormone 1)
- ESRRA (estrogen related receptor alpha)
- FTSJ1 (FtsJ RNA 2'-O-methyltransferase 1)
- GIT2 (GIT ArfGAP 2)
